Ligands Encoding Genes Enriched In Myelinating Oligodendrocytes PMID25186741
Homo sapiens, Enrichr library HDSigDB Human 2021

Study: PMID:25186741
Set type: gene signatures collected for Huntington's disease research
Resource: https://www.hdinhd.org/

Genes (20):
- CNTN2 (contactin 2)
- DLK2 (delta like non-canonical Notch ligand 2)
- LGI3 (leucine rich repeat LGI family member 3)
- ADAMTS4 (ADAM metallopeptidase with thrombospondin type 1 motif 4)
- HAPLN2 (hyaluronan and proteoglycan link protein 2)
- GSN (gelsolin)
- WNT3 (Wnt family member 3)
- TF (transferrin)
- SLPI (secretory leukocyte peptidase inhibitor)
- METRN (meteorin, glial cell differentiation regulator)
- ERBB3 (erb-b2 receptor tyrosine kinase 3)
- MATN4 (matrilin 4)
- ENPP6 (ectonucleotide pyrophosphatase/phosphodiesterase 6)
- ENDOD1 (endonuclease domain containing 1)
- KLK6 (kallikrein related peptidase 6)
- APOD (apolipoprotein D)
- IL23A (interleukin 23 subunit alpha)
- COL11A2 (collagen type XI alpha 2 chain)
- NPB (neuropeptide B)
- IL1RAP (interleukin 1 receptor accessory protein)
